Set: NG25_NCI-H460
Species: Homo sapiens
Database: Harmonizome dataset Tahoe Therapeutics Tahoe 100M Perturbation Atlas
Description: NG25 perturbation in NCI-H460 cell line (Tahoe Therapeutics)
Set type: drug perturbation
Association: gene-drug perturbation associations by differential expression of gene following drug perturbation
Measurement: gene expression by RNA-seq

Increased expression (100):
PCBP2, EEF2, MCL1, PDLIM5, HSP90AB1, SMOC1, LDHA, RPL3, GRAMD1B, RPS18, TPM3, KYNU, NPM1, HNRNPA1, ASPH, PKM, DOCK4, SPTBN1, POTEF, TNFAIP3, KRT19, ESYT2, DNAJC5, SOX9, CTNNA1,
PPP1R15A, RPS4X, RPS12, RAD51B, RPS2, EZR, CHD1, GPRC5A, ENO1, CD109, SLC2A3, MT2A, DYNC1H1, PSD3, ARIH1, MSN, PRKN, APLP2, ZSWIM6, PHLDA1, RAPH1, TGFBR1, AKAP12, MYH9, EFNA5,
SET, PITPNC1, LOC102724023, TRIO, NFKBIA, GBE1, SCD, CXCL8, CALM1, YBX1, CTIF, RPL21, HNRNPA2B1, FAT1, PYGL, SAMD4A, RPS7, EIF5, MAFK, NQO1, HLA-A, PPFIBP1, NFE2L1, BNIP3, SH3KBP1,
EPB41L3, HIVEP2, TNIP1, SQSTM1, APP, EEF1A1, DDIT4, SLC2A13, NCAM1, EEF1G, HSPD1, EIF4G2, FTH1, NONO, CREB3L2, LOC112694756, IMMP2L, LAMC1, FMNL2, ADARB2, FLNA, ZMIZ1, YWHAH, AKAP13, HYOU1

Decreased expression (100):
- FN1 (fibronectin 1)
- CD55 (CD55 molecule (Cromer blood group))
- HSPA5 (heat shock protein family A (Hsp70) member 5)
- TPT1 (tumor protein, translationally-controlled 1)
- PDE4D (phosphodiesterase 4D)
- GAPDH (glyceraldehyde-3-phosphate dehydrogenase)
- TM4SF1 (transmembrane 4 L six family member 1)
- NALF1 (NALCN channel auxiliary factor 1)
- PDE3A (phosphodiesterase 3A)
- TMSB10 (thymosin beta 10)
- ADAMTS6 (ADAM metallopeptidase with thrombospondin type 1 motif 6)
- RPS24 (ribosomal protein S24)
- PLCB1 (phospholipase C beta 1)
- HSP90AA1 (heat shock protein 90 alpha family class A member 1)
- MDM2 (MDM2 proto-oncogene)
- PTMA (prothymosin alpha)
- PLEKHA5 (pleckstrin homology domain containing A5)
- HSP90B1 (heat shock protein 90 beta family member 1)
- HLA-B (major histocompatibility complex, class I, B)
- CYP1B1 (cytochrome P450 family 1 subfamily B member 1)
- SEMA3A (semaphorin 3A)
- RASSF8 (Ras association domain family member 8)
- SMYD3 (SET and MYND domain containing 3)
- RBMS3 (RNA binding motif single stranded interacting protein 3)
- ASH1L (ASH1 like histone lysine methyltransferase)
- RPL35A (ribosomal protein L35a)
- ELL2 (elongation factor for RNA polymerase II 2)
- TFPI2 (tissue factor pathway inhibitor 2)
- RPLP1 (ribosomal protein lateral stalk subunit P1)
- CANX (calnexin)
- VCL (vinculin)
- NCOA7 (nuclear receptor coactivator 7)
- SOX4 (SRY-box transcription factor 4)
- STC1 (stanniocalcin 1)
- RPL34 (ribosomal protein L34)
- WSB1 (WD repeat and SOCS box containing 1)
- SLC38A2 (solute carrier family 38 member 2)
- OGA (O-GlcNAcase)
- BCAS3 (BCAS3 microtubule associated cell migration factor)
- SLC7A11 (solute carrier family 7 member 11)
- KDM3A (lysine demethylase 3A)
- RPS21 (ribosomal protein S21)
- ANKHD1 (ankyrin repeat and KH domain containing 1)
- RPL7A (ribosomal protein L7a)
- RPL38 (ribosomal protein L38)
- ZMYND8 (zinc finger MYND-type containing 8)
- PCBP3 (poly(rC) binding protein 3)
- LIMCH1 (LIM and calponin homology domains 1)
- RPL19 (ribosomal protein L19)
- KPNB1 (karyopherin subunit beta 1)
- NCKAP5 (NCK associated protein 5)
- S100A6 (S100 calcium binding protein A6)
- ERC2 (ELKS/RAB6-interacting/CAST family member 2)
- DHRSX (dehydrogenase/reductase X-linked)
- NHS (NHS actin remodeling regulator)
- ACTG1 (actin gamma 1)
- CDH13 (cadherin 13)
- BZW1 (basic leucine zipper and W2 domains 1)
- PRRC2C (proline rich coiled-coil 2C)
- FOXC1 (forkhead box C1)
- PTGR1 (prostaglandin reductase 1)
- SERPINE2 (serpin family E member 2)
- DCBLD2 (discoidin, CUB and LCCL domain containing 2)
- CSGALNACT1 (chondroitin sulfate N-acetylgalactosaminyltransferase 1)
- FNDC3A (fibronectin type III domain containing 3A)
- JMJD1C (jumonji domain containing 1C)
- SEC31A (SEC31 homolog A, COPII component)
- NAMPT (nicotinamide phosphoribosyltransferase)
- ATP1B3 (ATPase Na+/K+ transporting subunit beta 3)
- PDIA3 (protein disulfide isomerase family A member 3)
- COL5A2 (collagen type V alpha 2 chain)
- HERC4 (HECT and RLD domain containing E3 ubiquitin protein ligase 4)
- ATAD1 (ATPase family AAA domain containing 1)
- TMSB4X (thymosin beta 4 X-linked)
- GNAS (GNAS complex locus)
- RAB1A (RAB1A, member RAS oncogene family)
- TFPI (tissue factor pathway inhibitor)
- MON2 (MON2 regulator of endosome-to-Golgi trafficking)
- SLC16A6 (solute carrier family 16 member 6)
- SLC25A37 (solute carrier family 25 member 37)
- KIAA0825 (KIAA0825)
- IFIH1 (interferon induced with helicase C domain 1)
- NT5C2 (5'-nucleotidase, cytosolic II)
- PBX1 (PBX homeobox 1)
- SEMA3D (semaphorin 3D)
- ZC3HAV1 (zinc finger CCCH-type containing, antiviral 1)
- IFI16 (interferon gamma inducible protein 16)
- RPS16 (ribosomal protein S16)
- PCNX4 (pecanex 4)
- STEAP1B (STEAP family member 1B)
- RPS27A (ribosomal protein S27a)
- MKLN1 (muskelin 1)
- NPEPPS (aminopeptidase puromycin sensitive)
- MAP4 (microtubule associated protein 4)
- RPL6 (ribosomal protein L6)
- INHBA (inhibin subunit beta A)
- RPL36A (ribosomal protein L36a)
- RBM39 (RNA binding motif protein 39)
- IGF1R (insulin like growth factor 1 receptor)
- RPS25 (ribosomal protein S25)
